# CPC016 ASC 24H-ag 592-10.0

Organism: Homo sapiens
Source: Enrichr library LINCS L1000 Chem Pert
Set type: genes differentially expressed after treatment with a drug or compound
Resource: https://clue.io/

Up-regulated or higher (63):
- ARHGAP25 (Rho GTPase activating protein 25)
- CCR2 (C-C motif chemokine receptor 2)
- CRKL (CRK like proto-oncogene, adaptor protein)
- ERLIN1 (ER lipid raft associated 1)
- BSPRY (B-box and SPRY domain containing)
- GADD45A (growth arrest and DNA damage inducible alpha)
- SMC1A (structural maintenance of chromosomes 1A)
- SACM1L (SAC1 like phosphatidylinositide phosphatase)
- CDADC1 (cytidine and dCMP deaminase domain containing 1)
- DMAC2 (distal membrane arm assembly component 2)
- ANPEP (alanyl aminopeptidase, membrane)
- ZNF586 (zinc finger protein 586)
- HNRNPH3 (heterogeneous nuclear ribonucleoprotein H3)
- ASMTL (acetylserotonin O-methyltransferase like)
- CDH15 (cadherin 15)
- HPRT1 (hypoxanthine phosphoribosyltransferase 1)
- CYB5A (cytochrome b5 type A)
- ANKRD17 (ankyrin repeat domain 17)
- AGGF1 (angiogenic factor with G-patch and FHA domains 1)
- PRB1 (proline rich protein BstNI subfamily 1)
- E2F2 (E2F transcription factor 2)
- REX1BD (required for excision 1-B domain containing)
- CEP135 (centrosomal protein 135)
- BLK (BLK proto-oncogene, Src family tyrosine kinase)
- COPS7A (COP9 signalosome subunit 7A)
- ATP1A1 (ATPase Na+/K+ transporting subunit alpha 1)
- SPTAN1 (spectrin alpha, non-erythrocytic 1)
- BABAM2 (BRISC and BRCA1 A complex member 2)
- CTRB2 (chymotrypsinogen B2)
- CASKIN2 (CASK interacting protein 2)
- CCNE2 (cyclin E2)
- CD99 (CD99 molecule (Xg blood group))
- SYK (spleen associated tyrosine kinase)
- EPN2 (epsin 2)
- ATPAF2 (ATP synthase mitochondrial F1 complex assembly factor 2)
- TRAPPC3 (trafficking protein particle complex subunit 3)
- CLDN7 (claudin 7)
- HSPH1 (heat shock protein family H (Hsp110) member 1)
- NREP (neuronal regeneration related protein)
- CRHR2 (corticotropin releasing hormone receptor 2)
- NSUN6 (NOP2/Sun RNA methyltransferase 6)
- CDH3 (cadherin 3)
- NOP14-AS1 (NOP14 antisense RNA 1)
- ARHGEF6 (Rac/Cdc42 guanine nucleotide exchange factor 6)
- AQP1 (aquaporin 1 (Colton blood group))
- DMP1 (dentin matrix acidic phosphoprotein 1)
- UBE3B (ubiquitin protein ligase E3B)
- CYB5B (cytochrome b5 type B)
- COQ8A (coenzyme Q8A)
- GREM2 (gremlin 2, DAN family BMP antagonist)
- ATF1 (activating transcription factor 1)
- BBLN (bublin coiled coil protein)
- HSD17B11 (hydroxysteroid 17-beta dehydrogenase 11)
- BTNL3 (butyrophilin like 3)
- ADCY2 (adenylate cyclase 2)
- EIF2S2 (eukaryotic translation initiation factor 2 subunit beta)
- ESR1 (estrogen receptor 1)
- CLN3 (CLN3 lysosomal/endosomal transmembrane protein, battenin)
- CHEK1 (checkpoint kinase 1)
- ANKRD12 (ankyrin repeat domain 12)
- GARRE1 (granule associated Rac and RHOG effector 1)
- CD81 (CD81 molecule)
- PTK2B (protein tyrosine kinase 2 beta)

Down-regulated or lower (85):
- FGFR1 (fibroblast growth factor receptor 1)
- NAXD (NAD(P)HX dehydratase)
- ZNF79 (zinc finger protein 79)
- C14orf93 (chromosome 14 open reading frame 93)
- ALDH6A1 (aldehyde dehydrogenase 6 family member A1)
- IFT122 (intraflagellar transport 122)
- RAB27A (RAB27A, member RAS oncogene family)
- ACAA2 (acetyl-CoA acyltransferase 2)
- TANC2 (tetratricopeptide repeat, ankyrin repeat and coiled-coil containing 2)
- AIMP2 (aminoacyl tRNA synthetase complex interacting multifunctional protein 2)
- ARFGAP1 (ARF GTPase activating protein 1)
- MSH6 (mutS homolog 6)
- ZNHIT6 (zinc finger HIT-type containing 6)
- ZSCAN16 (zinc finger and SCAN domain containing 16)
- COMMD8 (COMM domain containing 8)
- DSG2 (desmoglein 2)
- SLC5A6 (solute carrier family 5 member 6)
- COLGALT2 (collagen beta(1-O)galactosyltransferase 2)
- CR2 (complement C3d receptor 2)
- ATP8B2 (ATPase phospholipid transporting 8B2)
- JMJD7 (jumonji domain containing 7)
- PLEKHH3 (pleckstrin homology, MyTH4 and FERM domain containing H3)
- DTNB (dystrobrevin beta)
- SIGLEC8 (sialic acid binding Ig like lectin 8)
- TALDO1 (transaldolase 1)
- AAGAB (alpha and gamma adaptin binding protein)
- PREPL (prolyl endopeptidase like)
- ZZEF1 (zinc finger ZZ-type and EF-hand domain containing 1)
- KYAT3 (kynurenine aminotransferase 3)
- IKBKB (inhibitor of nuclear factor kappa B kinase subunit beta)
- ZSCAN12 (zinc finger and SCAN domain containing 12)
- ZNF783 (zinc finger protein 783)
- GPR65 (G protein-coupled receptor 65)
- CCL18 (C-C motif chemokine ligand 18)
- CYP51A1 (cytochrome P450 family 51 subfamily A member 1)
- FOXM1 (forkhead box M1)
- CD27 (CD27 molecule)
- CTSE (cathepsin E)
- COL4A3 (collagen type IV alpha 3 chain)
- ITGBL1 (integrin subunit beta like 1)
- CAPN9 (calpain 9)
- SOS2 (SOS Ras/Rho guanine nucleotide exchange factor 2)
- GPR88 (G protein-coupled receptor 88)
- GNG5 (G protein subunit gamma 5)
- ZYX (zyxin)
- EPS8L2 (EPS8 signaling adaptor L2)
- ATP6V0E1 (ATPase H+ transporting V0 subunit e1)
- PIK3R3 (phosphoinositide-3-kinase regulatory subunit 3)
- ZNHIT2 (zinc finger HIT-type containing 2)
- PPP1R7 (protein phosphatase 1 regulatory subunit 7)
- NOTCH1 (notch receptor 1)
- CDK2AP1 (cyclin dependent kinase 2 associated protein 1)
- DNAJC9 (DnaJ heat shock protein family (Hsp40) member C9)
- NRTN (neurturin)
- CIAPIN1 (cytokine induced apoptosis inhibitor 1)
- KBTBD11 (kelch repeat and BTB domain containing 11)
- COPZ1 (coat protein complex I subunit zeta 1)
- AP1S1 (adaptor related protein complex 1 subunit sigma 1)
- WSB1 (WD repeat and SOCS box containing 1)
- GHR (growth hormone receptor)
- ATP6V1F (ATPase H+ transporting V1 subunit F)
- ICAM2 (intercellular adhesion molecule 2)
- CACYBP (calcyclin binding protein)
- CDC20 (cell division cycle 20)
- BATF (basic leucine zipper ATF-like transcription factor)
- ELAVL4 (ELAV like RNA binding protein 4)
- COMT (catechol-O-methyltransferase)
- HAUS7 (HAUS augmin like complex subunit 7)
- CBFA2T2 (CBFA2/RUNX1 partner transcriptional co-repressor 2)
- KIAA0509
- CCL8 (C-C motif chemokine ligand 8)
- DYNC1LI2 (dynein cytoplasmic 1 light intermediate chain 2)
- NEU2 (neuraminidase 2)
- ATP8A1 (ATPase phospholipid transporting 8A1)
- SPICE1 (spindle and centriole associated protein 1)
- PRKACA (protein kinase cAMP-activated catalytic subunit alpha)
- SHC1 (SHC adaptor protein 1)
- NUP133 (nucleoporin 133)
- ZNHIT3 (zinc finger HIT-type containing 3)
- GGA1 (golgi associated, gamma adaptin ear containing, ARF binding protein 1)
- POP4 (POP4 ribonuclease P/MRP subunit)
- ADGRE3 (adhesion G protein-coupled receptor E3)
- ULK2 (unc-51 like autophagy activating kinase 2)
- BHLHE40 (basic helix-loop-helix family member e40)
- FASTKD5 (FASTK mitochondrial RNA regulator 5)
